CRCGN015_HEPG2_48H:J04
Homo sapiens, Harmonizome dataset Carcinogenome Chemical Perturbation Carcinogenicity Signatures

vinyl toluene 99.96 um perturbation at 48 h in HEPG2 (Carcinogenome)

Set type: small molecule perturbation
Association: gene-small molecule perturbation associations by differential expression of gene following small molecule perturbation
Measurement: gene expression by L1000 assay

Increased expression (6):
BTK GATA3 CEBPD ICAM1 DNMT3A DNAJB2

Decreased expression (2):
- CDC25B (cell division cycle 25B)
- VDAC1 (voltage dependent anion channel 1)
